Set: schizophrenia DOID-5419 human GSE21935 sample 854
Species: Homo sapiens
Database: Enrichr library Disease Perturbations from GEO
Study: GSE21935
Set type: genes differentially expressed in disease samples or models against controls
Resource: http://www.ncbi.nlm.nih.gov/geo/

Up-regulated or higher (314):
ABAT, ABHD17A, ADAR, ADD1, ADD3, ADIPOR2, AGAP1, AGT, AKAP12, ALDH2, ALDOA, ANGPTL4, ANP32B, APC, APOBEC3C, APOD, AQP1, ARL6IP1, ARLN, ATG13, ATP1A2, B3GAT1, BAG3, BASP1, BIN1,
BLCAP, BNIP3, BSG, C1QB, C1QC, C3, C4A, CALB2, CALM1, CAMK2N1, CAMKK2, CASC3, CBX6, CBX7, CCNI, CCR5, CEBPB, CEBPD, CHN1, CLDND1, CLU, CSRP1, DAAM2, DCAF6, DDN,
DDX59, DEFA3, DEPP1, DGCR7, DNAJA1, DNAJB1, DNER, DPYSL2, DYNC1LI2, DYNLL1, DYSF, EEF1A1, EEF1A1P9, EEF1A2, EEF1G, EEF2, EIF3CL, EIF3E, ELOF1, ENO2, ENTREP1, ERMN, ETNPPL, FAM107A, FAM161B,
FBXL16, FGF1, FXYD6, GAB2, GABRB2, GADD45A, GAS7, GFAP, GFOD1, GLUL, GNAS, GNB1, GPM6A, GSTM1, GSTM2, GSTM3, GTF2IP1, H3-3B, H4C3, HAMP, HBA1, HBB, HBD, HBG2, HILPDA,
HIPK2, HNRNPA1, HNRNPA1L2, HNRNPA1P10, HNRNPA3, HPCAL4, HSP90AB1, HSPA1A, HSPA1B, HSPA2, HSPH1, IFITM1, IFITM3, IGIP, IPCEF1, IQSEC1, IRF2BPL, IRS2, JPH4, KATNIP, KCTD12, KIF3C, KIF5A, KIF5B, KIF5C,
KIT, KLHL2, LAPTM5, LDHA, LENEP, LINC00092, LINC00520, LINC00844, LINC01000, LINC01002, LOC100129112, LOC100130429, LOC100289333, LOC100507620, LOC285812, LPAR1, LRRC3B, LRRTM2, LZTS3, MACF1, MALAT1, MAP1B, MAP2, MAPK3, MBP,
MIR100HG, MOBP, MORF4L1, MRFAP1, MT-ATP6, MT-ND2, MT-ND4, MT1G, MT1X, MTURN, MXI1, NACA, NAP1L1, NAPB, NDRG1, NDUFS2, NEK7, NFKBIA, NGRN, NISCH, NOP53, NORAD, NPTX1, NR3C2, NSA2,
OAZ1, PAIP2B, PALM, PDXP, PEG10, PFDN5, PFN2, PHACTR3, PKIA, PKP4, PLAC8, PLP1, PNMA2, PNMA8A, PODNL1, POLR2E, PPM1K, PPP1R16B, PRKACB, PRNP, PRPF8, PSD3, PTGES3, PTMA, PTMAP5,
PTP4A2, PTTG1IP, PUM2, RALGDS, RAP1GAP2, RASD1, RELN, RIMS3, RPL10A, RPL12, RPL13, RPL13A, RPL13AP6, RPL15, RPL17, RPL18AP3, RPL21, RPL22, RPL23, RPL23A, RPL24, RPL26, RPL27, RPL28, RPL3,
RPL31, RPL32, RPL34, RPL35, RPL37, RPL37A, RPL4, RPL41, RPL5, RPL6, RPL7, RPL7A, RPL8, RPL9, RPLP0, RPLP1, RPLP2, RPS11, RPS12, RPS16, RPS18, RPS2, RPS21, RPS25, RPS26,
RPS29, RPS3, RPS3A, RPS4X, RPS5, RPS6, RPS7, RPS8, RPSA, RTL6, RTN1, S100A8, S100A9, SAP18, SATB1, SEC31B, SETP4, SHANK3, SHC3, SHTN1, SLC1A2, SLC1A3, SLC25A6, SLC6A1, SLCO1C1,
SLCO4A1, SNAP25, SNAP91, SNHG19, SNHG6, SNPH, SNURF, SOWAHA, SOX9, SPARCL1, SPG21, SPOCK1, SPP1, SRGN, STK24, STMN2, SUZ12P1, SYN2, SYT1, TCF4, TMC6, TMSB10, TPT1, TSPYL4, TUBA1B,
TXNIP, UBC, UBE2NL, UGP2, UHRF2, USP11, VPS51, WAC, WASF3, YWHAG, ZBTB4, ZCCHC24, ZNF665, ZNF721

Down-regulated or lower (286):
A2M ABCG2 ACTB ACTR10 ADARB2-AS1 ADGRB2 AHCYL1 ALDOC ANXA6 APOE APOO APP ARF3 ARPP19 ATL1 ATP1B2 ATP2A2 ATP5F1B ATP5F1C ATP5F1E ATP5MC1 ATP5MC3 ATP5MJ ATP5MK ATP5PD
ATP5PF ATP6AP2 ATP6V0B ATP6V0C ATP6V0E2 ATP6V1E1 B2M BANF1 BEX1 BEX2 BEX3 BEX4 BEX5 BSCL2 C18orf32 C1orf167 C20orf203 CA2 CABP1 CALM3 CAP2 CAPNS1 CARNS1 CCDC152 CCDC92
CD63 CD82 CDK2AP1 CELSR2 CFL1 CHCHD10 CHCHD2 CHGA CHI3L1 CHI3L2 CKB CNDP1 CNP COPG2IT1 COPS9 COX5A COX6A1 COX6B1 COX7C COX8A COXFA4 CPLX1 CRMP1 CRYAB CRYM
CST3 CTSH CX3CL1 CYCS DAD1 DBI DBNDD2 DGKZ DTX4 EIF1 EIF3K EMC4 ENC1 ENOPH1 ENPP2 ERH FABP7 FAP FCGBP FEZ1 FNDC9 FTL FTO FUT8-AS1 FXYD7
GABARAP GABARAPL2 GAPDH GATC GCSHP5 GDA GDI1 GJB6 GLDN GNG3 GOT1 GRINA GTF2H3 HHATL HINT1 HLA-A HLA-B HLA-C HLA-F HPCA HSPA8 HSPB1 HSPB8 HYOU1 IFNL2
IGFBP7 IMP3 INPP1 ITGAV ITM2A ITM2B ITPA KIFAP3 LDHB LGALS1 LMTK1 LOC101928435 LRRC43 MAN1B1-DT MARCKSL1 MDH1 MEST MGST1 MIR9-1HG MORF4L2 MSMO1 MT-CO1 MT-ND6 MT1H MT1HL1
MT3 MYBPC1 MYL6 MZT2A NAP1L2 NARS1 NBPF10 NBPF14 NBPF15 NDFIP1 NDRG3 NDRG4 NDUFA1 NDUFA12 NDUFAB1 NDUFB3 NDUFB9 NDUFC2 NDUFS3 NDUFV2 NEDD8 NEFM NET1 NICOL1 NME1
NME7 NOM1 NPC2 NPTN NPTX2 NPTXR NQO1 NRGN NSG2 OLFM1 P4HTM PARP1 PCDHGA8 PDE2A PDHB PEA15 PEBP1 PGAM1 PGRMC1 PHYHIP PHYHIPL PKD1P1 PKM PLD3 PLPPR4
PMP2 PPDPF PPIA PPP2CB PPP3CA PRDX1 PRDX3 PRDX6 PRRT2 PSMB3 PTGDS PTPRO PTPRZ1 PVALB QDPR RABAC1 RCAN2 RGS4 RNASE1 RNASEK RPL36 RPS20 RRAGA RTL8C S1PR1
SCG5 SCHIP1 SCN1B SCN3B SCOC SDC4 SELENOW SERPINA3 SERPINE2 SKP1 SLC17A7 SLC25A22 SLC25A3 SLC25A5 SLC39A10 SMIM10L2B SPARC SPCS1 SRI SST STX1A STX1B STXBP1 SYNGR3 TAMM41
TERF2IP TF TM2D3 TMA7 TMEM14A TMEM14C TMEM178A TMEM258 TMEM59L TMT1A TPD52L1 TPI1 TSPAN7 TSPYL5 TTYH1 TUBA1A TUBA3C TUBA4A TUBB2A TUBB2B TUBB3 TUBB4A UBA52 UBB UBL5
UGT8 UQCR10 UQCRC1 UQCRFS1 UQCRQ VDAC2 VIM VSNL1 WASH3P WASH7P WDR82
